Gene list: GSE194128 1 V 0 VALPROIC ACID MOUSE
Species: Mus musculus
Database: Enrichr library RummaGEO DrugPerturbations 2025
Study: GSE194128
Set type: genes differentially expressed after treatment with a drug or compound
Resource: https://rummageo.com/

Up-regulated or higher (9):
- Adora1 (adenosine A1 receptor)
- Aff4 (AF4/FMR2 family, member 4)
- Creb3l3 (cAMP responsive element binding protein 3-like 3)
- Ctsl (cathepsin L)
- Igfbp1 (insulin-like growth factor binding protein 1)
- Nalcn (sodium leak channel, non-selective)
- Npy (neuropeptide Y)
- Slpi (secretory leukocyte peptidase inhibitor)
- Tlcd4 (TLC domain containing 4)

Down-regulated or lower (70):
Acsm3, Alyref, Anp32b, B4galt2, Baz2b, Bcl6b, Bclaf1, Cetn3, Cited2, Col1a1, Col4a1, Crebbp, Dkc1, Eif2s2, Eif3a, Eif5b, Epc2, Exo5, Fam78b, Fasn, Fat4, Foxm1, Fubp1, Gtf3c6, Has2,
HLA-DMB, Hnrnpm, Hsp90aa1, Hsp90ab1, Limd2, Lsp1, Mcam, Mcm3, Meaf6, Mrpl19, Msn, Nap1l1, Ncor1, Npm1, Nubp1, Nucleolin, Pabpc1, Pet117, Phf3, Plekho1, Prdx5, Ptma, Rbm25, Reep1, Rplp0,
Rps20, Scamp2, Set, Setd1b, Slc16a13, Smarcc1, Sparc, Srsf7, Svil, Tacr1, Tapbpl, Tmem238, Top2a, Tpm4, Ugdh, Vcp, Vim, Zfp36l1, Zfp521, Zfp704
